Gene set: clidinium bromide-6837
Species: Homo sapiens
Database: Enrichr library Old CMAP
Set type: genes differentially expressed after treatment with a drug or compound
Resource: http://www.broadinstitute.org/cmap/

Up-regulated or higher (100):
- KCNMB2 (potassium calcium-activated channel subfamily M regulatory beta subunit 2)
- SAA3P (serum amyloid A3, pseudogene)
- GPR176 (G protein-coupled receptor 176)
- MPL (MPL proto-oncogene, thrombopoietin receptor)
- RB1 (RB transcriptional corepressor 1)
- PIN1P1 (peptidylprolyl cis/trans isomerase, NIMA-interacting 1 pseudogene 1)
- CFAP70 (cilia and flagella associated protein 70)
- LAIR1 (leukocyte associated immunoglobulin like receptor 1)
- CAMSAP1 (calmodulin regulated spectrin associated protein 1)
- POLM (DNA polymerase mu)
- APOE (apolipoprotein E)
- TBXT (T-box transcription factor T)
- NUP188 (nucleoporin 188)
- IQCC (IQ motif containing C)
- SLC35E2A (solute carrier family 35 member E2A (pseudogene))
- THEMIS2 (thymocyte selection associated family member 2)
- VIPR1 (vasoactive intestinal peptide receptor 1)
- RBBP9 (RB binding protein 9, serine hydrolase)
- GAB1 (GRB2 associated binding protein 1)
- TRD (T cell receptor delta locus)
- MAGEB2 (MAGE family member B2)
- KLHDC8A (kelch domain containing 8A)
- EPHX2 (epoxide hydrolase 2)
- CXCR4 (C-X-C motif chemokine receptor 4)
- DNMT3A (DNA methyltransferase 3 alpha)
- JPT2 (Jupiter microtubule associated homolog 2)
- HOXA3 (homeobox A3)
- ACADS (acyl-CoA dehydrogenase short chain)
- BCL2L10 (BCL2 like 10)
- TRIM29 (tripartite motif containing 29)
- MDM2 (MDM2 proto-oncogene)
- MTAP (methylthioadenosine phosphorylase)
- SDHB (succinate dehydrogenase complex iron sulfur subunit B)
- WNT10B (Wnt family member 10B)
- LIMS2 (LIM zinc finger domain containing 2)
- UTP18 (UTP18 small subunit processome component)
- PRKCE (protein kinase C epsilon)
- POFUT1 (protein O-fucosyltransferase 1)
- RHBDD3 (rhomboid domain containing 3)
- SIRT5 (sirtuin 5)
- ZCCHC24 (zinc finger CCHC-type containing 24)
- TAT (tyrosine aminotransferase)
- TNFRSF25 (TNF receptor superfamily member 25)
- YY2 (YY2 transcription factor)
- KDM4B (lysine demethylase 4B)
- GTF2A1 (general transcription factor IIA subunit 1)
- SERGEF (secretion regulating guanine nucleotide exchange factor)
- DUSP6 (dual specificity phosphatase 6)
- CLSTN3 (calsyntenin 3)
- ALOXE3 (arachidonate epidermal lipoxygenase 3)
- PAIP2B (poly(A) binding protein interacting protein 2B)
- KCNN2 (potassium calcium-activated channel subfamily N member 2)
- PIP5K1A (phosphatidylinositol-4-phosphate 5-kinase type 1 alpha)
- RARG (retinoic acid receptor gamma)
- THTPA (thiamine triphosphatase)
- CLN6 (CLN6 transmembrane ER protein)
- BAG4 (BAG cochaperone 4)
- PPARD (peroxisome proliferator activated receptor delta)
- MUC5AC (mucin 5AC, oligomeric mucus/gel-forming)
- ANGPTL4 (angiopoietin like 4)
- BAAT (bile acid-CoA:amino acid N-acyltransferase)
- PTHLH (parathyroid hormone like hormone)
- DOCK10 (dedicator of cytokinesis 10)
- TP63 (tumor protein p63)
- MAPK14 (mitogen-activated protein kinase 14)
- HRH3 (histamine receptor H3)
- SC5D (sterol-C5-desaturase)
- HR44
- SMAD6 (SMAD family member 6)
- PDE6C (phosphodiesterase 6C)
- ASCL1 (achaete-scute family bHLH transcription factor 1)
- FRMD8 (FERM domain containing 8)
- ADAM5 (ADAM metallopeptidase domain 5 (pseudogene))
- MYOZ3 (myozenin 3)
- CPM (carboxypeptidase M)
- RCHY1 (ring finger and CHY zinc finger domain containing 1)
- KIFC1 (kinesin family member C1)
- FLJ22184
- ERAP1 (endoplasmic reticulum aminopeptidase 1)
- CEP162 (centrosomal protein 162)
- DDX3X (DEAD-box helicase 3 X-linked)
- NEK1 (NIMA related kinase 1)
- ADAM23 (ADAM metallopeptidase domain 23)
- AKT2 (AKT serine/threonine kinase 2)
- RAB3B (RAB3B, member RAS oncogene family)
- ASIC4 (acid sensing ion channel subunit family member 4)
- PDE4C (phosphodiesterase 4C)
- ALDH7A1 (aldehyde dehydrogenase 7 family member A1)
- S100A8 (S100 calcium binding protein A8)
- LY6G6C (lymphocyte antigen 6 family member G6C)
- ADAM12 (ADAM metallopeptidase domain 12)
- SPTB (spectrin beta, erythrocytic)
- TNFRSF9 (TNF receptor superfamily member 9)
- PIK3IP1 (phosphoinositide-3-kinase interacting protein 1)
- ATP9A (ATPase phospholipid transporting 9A)
- CACNB1 (calcium voltage-gated channel auxiliary subunit beta 1)
- TCP11L1 (t-complex 11 like 1)
- TBL2 (transducin beta like 2)
- H1-3 (H1.3 linker histone, cluster member)
- BAX (BCL2 associated X, apoptosis regulator)

Down-regulated or lower (100):
- PC (pyruvate carboxylase)
- CACNA2D2 (calcium voltage-gated channel auxiliary subunit alpha2delta 2)
- ALS2CL (ALS2 C-terminal like)
- IFI27 (interferon alpha inducible protein 27)
- DYRK3 (dual specificity tyrosine phosphorylation regulated kinase 3)
- KCNN4 (potassium calcium-activated channel subfamily N member 4)
- TTBK2 (tau tubulin kinase 2)
- SCGB2A2 (secretoglobin family 2A member 2)
- EHMT1 (euchromatic histone lysine methyltransferase 1)
- MBTD1 (mbt domain containing 1)
- FAM30A (family with sequence similarity 30 member A)
- SOWAHC (sosondowah ankyrin repeat domain family member C)
- NOL10 (nucleolar protein 10)
- SCAI (suppressor of cancer cell invasion)
- PCBP3 (poly(rC) binding protein 3)
- CORT (cortistatin)
- BMAL2 (basic helix-loop-helix ARNT like 2)
- LIN7B (lin-7 cell polarity scaffold B)
- TEP1 (telomerase associated protein 1)
- IFI6 (interferon alpha inducible protein 6)
- SIGLEC15 (sialic acid binding Ig like lectin 15)
- DEF6 (DEF6 guanine nucleotide exchange factor)
- STK11 (serine/threonine kinase 11)
- BTF3P11 (basic transcription factor 3 pseudogene 11)
- ZNF652 (zinc finger protein 652)
- ERCC4 (ERCC excision repair 4, endonuclease catalytic subunit)
- C14orf93 (chromosome 14 open reading frame 93)
- SLC12A7 (solute carrier family 12 member 7)
- TMEM212 (transmembrane protein 212)
- TRAPPC14 (trafficking protein particle complex subunit 14)
- TAOK1 (TAO kinase 1)
- TIMM50 (translocase of inner mitochondrial membrane 50)
- RPGR (retinitis pigmentosa GTPase regulator)
- CYP2R1 (cytochrome P450 family 2 subfamily R member 1)
- APOLD1 (apolipoprotein L domain containing 1)
- CCZ1B (CCZ1B vacuolar protein trafficking and biogenesis associated)
- SLC9A5 (solute carrier family 9 member A5)
- GNG4 (G protein subunit gamma 4)
- STRA6 (signaling receptor and transporter of retinol STRA6)
- PHACTR4 (phosphatase and actin regulator 4)
- UPK3B (uroplakin 3B)
- FAM169A (family with sequence similarity 169 member A)
- ANP32A-IT1 (ANP32A intronic transcript 1)
- LOC728498
- ATP8B1 (ATPase phospholipid transporting 8B1)
- TRAF2 (TNF receptor associated factor 2)
- P2RY2 (purinergic receptor P2Y2)
- RALGPS2 (Ral GEF with PH domain and SH3 binding motif 2)
- TCTA (T cell leukemia translocation altered)
- SLC9A8 (solute carrier family 9 member A8)
- BTBD2 (BTB domain containing 2)
- MFSD11 (major facilitator superfamily domain containing 11)
- GSTCD (glutathione S-transferase C-terminal domain containing)
- CNNM1 (cyclin and CBS domain divalent metal cation transport mediator 1)
- ACTL8 (actin like 8)
- PTPN13 (protein tyrosine phosphatase non-receptor type 13)
- WDR62 (WD repeat domain 62)
- GAA (alpha glucosidase)
- H4C4 (H4 clustered histone 4)
- HNRNPA3P1 (heterogeneous nuclear ribonucleoprotein A3 pseudogene 1)
- GPATCH3 (G-patch domain containing 3)
- IFNAR1 (interferon alpha and beta receptor subunit 1)
- PIGQ (phosphatidylinositol glycan anchor biosynthesis class Q)
- ZNF37BP (zinc finger protein 37B, pseudogene)
- SEMA4A (semaphorin 4A)
- TRMT2B (tRNA methyltransferase 2B)
- CXADR (CXADR cell adhesion molecule)
- CENPQ (centromere protein Q)
- GINS4 (GINS complex subunit 4)
- A1CF (APOBEC1 complementation factor)
- LPXN (leupaxin)
- ADTRP (androgen dependent TFPI regulating protein)
- MID1IP1 (MID1 interacting protein 1)
- ABHD18 (abhydrolase domain containing 18)
- POLL (DNA polymerase lambda)
- VAV1 (vav guanine nucleotide exchange factor 1)
- KIAA0894
- TMEM120B (transmembrane protein 120B)
- DAPP1 (dual adaptor of phosphotyrosine and 3-phosphoinositides 1)
- PIM2 (Pim-2 proto-oncogene, serine/threonine kinase)
- ZNF721 (zinc finger protein 721)
- XRCC2 (X-ray repair cross complementing 2)
- CCDC69 (coiled-coil domain containing 69)
- TUBA3D (tubulin alpha 3d)
- PRSS22 (serine protease 22)
- GUSBP3 (GUSB pseudogene 3)
- BPGM (bisphosphoglycerate mutase)
- ZNF205 (zinc finger protein 205)
- PRF1 (perforin 1)
- ARPIN (actin related protein 2/3 complex inhibitor)
- MAP1S (microtubule associated protein 1S)
- TOM1 (target of myb1 membrane trafficking protein)
- TENT5C (terminal nucleotidyltransferase 5C)
- DIXDC1 (DIX domain containing 1)
- A4GALT (alpha 1,4-galactosyltransferase (P1PK blood group))
- AUTS2 (activator of transcription and developmental regulator AUTS2)
- CRIP1 (cysteine rich protein 1)
- SCD5 (stearoyl-CoA desaturase 5)
- SUZ12P1 (SUZ12 pseudogene 1)
- FAM53B (family with sequence similarity 53 member B)
